# CPD002 MCF7 6H-parthenolide-10.0

Organism: Homo sapiens
Source: Enrichr library LINCS L1000 Chem Pert
Set type: genes differentially expressed after treatment with a drug or compound
Resource: https://clue.io/

Up-regulated or higher (59):
- ABCA5 (ATP binding cassette subfamily A member 5)
- ALDOB (aldolase, fructose-bisphosphate B)
- AMZ2 (archaelysin family metallopeptidase 2)
- ANK1 (ankyrin 1)
- AOX1 (aldehyde oxidase 1)
- AP2S1 (adaptor related protein complex 2 subunit sigma 1)
- ATP2A3 (ATPase sarcoplasmic/endoplasmic reticulum Ca2+ transporting 3)
- ATP6V1E1 (ATPase H+ transporting V1 subunit E1)
- BCAT2 (branched chain amino acid transaminase 2)
- BICD2 (BICD cargo adaptor 2)
- BNC2 (basonuclin zinc finger protein 2)
- C5 (complement C5)
- CALU (calumenin)
- CAPZA2 (capping actin protein of muscle Z-line subunit alpha 2)
- CDHR1 (cadherin related family member 1)
- CDK5 (cyclin dependent kinase 5)
- CDK5R1 (cyclin dependent kinase 5 regulatory subunit 1)
- CEP135 (centrosomal protein 135)
- CLN3 (CLN3 lysosomal/endosomal transmembrane protein, battenin)
- COCH (cochlin)
- CREB1 (cAMP responsive element binding protein 1)
- CTRB2 (chymotrypsinogen B2)
- CYP3A43 (cytochrome P450 family 3 subfamily A member 43)
- DBH (dopamine beta-hydroxylase)
- DDR1 (discoidin domain receptor tyrosine kinase 1)
- DICER1 (dicer 1, ribonuclease III)
- ECD (ecdysoneless cell cycle regulator)
- EP300 (EP300 lysine acetyltransferase)
- EPHA3 (EPH receptor A3)
- EPS8 (EGFR pathway substrate 8, signaling adaptor)
- ERAP1 (endoplasmic reticulum aminopeptidase 1)
- ERBIN (erbb2 interacting protein)
- ERLIN1 (ER lipid raft associated 1)
- GET1 (guided entry of tail-anchored proteins factor 1)
- GRM1 (glutamate metabotropic receptor 1)
- HEBP1 (heme binding protein 1)
- HSP90B1 (heat shock protein 90 beta family member 1)
- IGHM (immunoglobulin heavy constant mu)
- ITGB3 (integrin subunit beta 3)
- LYN (LYN proto-oncogene, Src family tyrosine kinase)
- LYRM1 (LYR motif containing 1)
- MBOAT7 (membrane bound acylglycerophosphatidylinositol O-acyltransferase MBOAT7)
- MELK (maternal embryonic leucine zipper kinase)
- NOX4 (NADPH oxidase 4)
- NR2F6 (nuclear receptor subfamily 2 group F member 6)
- PIK3R4 (phosphoinositide-3-kinase regulatory subunit 4)
- PPP6R1 (protein phosphatase 6 regulatory subunit 1)
- PTK2B (protein tyrosine kinase 2 beta)
- RFPL2 (ret finger protein like 2)
- RFX1 (regulatory factor X1)
- SERPINE1 (serpin family E member 1)
- SH3BP5 (SH3 domain binding protein 5)
- SQOR (sulfide quinone oxidoreductase)
- SYNGR3 (synaptogyrin 3)
- TERF2IP (TERF2 interacting protein)
- VIPAS39 (VPS33B interacting protein, apical-basolateral polarity regulator, spe-39 homolog)
- XK (X-linked Kx blood group antigen, Kell and VPS13A binding protein)
- ZNF10 (zinc finger protein 10)
- ZNF586 (zinc finger protein 586)

Down-regulated or lower (34):
DCAF11, SLCO5A1, ZNF787, DBP, ZNF79, DNAH6, NALF2, ANGEL2, G3BP1, TLE1, LSM14A, ALDOA, ITPR1, ALDH9A1, SPAG7, CRYGB, KLK13, ZNHIT2, ADSL, CCDC33, CLEC1B, ZNF783, ZNHIT6, HFE, SKIC2,
REEP4, BTK, CPSF7, CCDC40, CDH6, PLEKHH3, HK1, MPP3, ZNHIT3
